Organism: Homo sapiens
Source: Harmonizome dataset LINCS L1000 CMAP Signatures of Differentially Expressed Genes for Small Molecules
Set type: small molecule perturbation
Association: gene-small molecule associations by differential expression of gene following small molecule perturbation
Measurement: gene expression by L1000 assay

Increased expression (115):
- NEFL (neurofilament light chain)
- G0S2 (G0/G1 switch 2)
- MT1X (metallothionein 1X)
- PLIN2 (perilipin 2)
- ATF3 (activating transcription factor 3)
- TNIP1 (TNFAIP3 interacting protein 1)
- CD36 (CD36 molecule (CD36 blood group))
- CXCL8 (C-X-C motif chemokine ligand 8)
- DDIT3 (DNA damage inducible transcript 3)
- OPTN (optineurin)
- NUP58 (nucleoporin 58)
- NR4A2 (nuclear receptor subfamily 4 group A member 2)
- TNFAIP6 (TNF alpha induced protein 6)
- RIOK3 (RIO kinase 3)
- P4HA2 (prolyl 4-hydroxylase subunit alpha 2)
- GLRX (glutaredoxin)
- PGK1 (phosphoglycerate kinase 1)
- HSPA6 (heat shock protein family A (Hsp70) member 6)
- PLOD2 (procollagen-lysine,2-oxoglutarate 5-dioxygenase 2)
- HBEGF (heparin binding EGF like growth factor)
- PPP1R15A (protein phosphatase 1 regulatory subunit 15A)
- NGRN (neugrin, neurite outgrowth associated)
- CHAC1 (ChaC glutathione specific gamma-glutamylcyclotransferase 1)
- DUSP1 (dual specificity phosphatase 1)
- TSPAN13 (tetraspanin 13)
- ENO3 (enolase 3)
- ADM (adrenomedullin)
- DNAJB2 (DnaJ heat shock protein family (Hsp40) member B2)
- NR4A1 (nuclear receptor subfamily 4 group A member 1)
- IGLJ3 (immunoglobulin lambda joining 3)
- BHLHE40 (basic helix-loop-helix family member e40)
- NDRG1 (N-myc downstream regulated 1)
- SERPINB3 (serpin family B member 3)
- LOX (lysyl oxidase)
- LGALS8 (galectin 8)
- MEF2A (myocyte enhancer factor 2A)
- MB (myoglobin)
- GPI (glucose-6-phosphate isomerase)
- SLC2A3 (solute carrier family 2 member 3)
- ACKR3 (atypical chemokine receptor 3)
- UPP1 (uridine phosphorylase 1)
- GRB10 (growth factor receptor bound protein 10)
- IGKV4-1 (immunoglobulin kappa variable 4-1)
- IGKC (immunoglobulin kappa constant)
- VEGFA (vascular endothelial growth factor A)
- RALGDS (ral guanine nucleotide dissociation stimulator)
- RGS2 (regulator of G protein signaling 2)
- IGFBP3 (insulin like growth factor binding protein 3)
- ITPRID2 (ITPR interacting domain containing 2)
- AK4 (adenylate kinase 4)
- PTX3 (pentraxin 3)
- PKM (pyruvate kinase M1/2)
- NOL3 (nucleolar protein 3)
- HBB (hemoglobin subunit beta)
- PFKFB3 (6-phosphofructo-2-kinase/fructose-2,6-biphosphatase 3)
- HERPUD1 (homocysteine inducible ER protein with ubiquitin like domain 1)
- SERPINB4 (serpin family B member 4)
- ISG20 (interferon stimulated exonuclease gene 20)
- JUN (Jun proto-oncogene, AP-1 transcription factor subunit)
- ZFP36 (ZFP36 zinc finger CCCH-type)
- P4HA1 (prolyl 4-hydroxylase subunit alpha 1)
- FABP4 (fatty acid binding protein 4)
- FCGBP (Fc gamma binding protein)
- IGKV1-5 (immunoglobulin kappa variable 1-5)
- PFKP (phosphofructokinase, platelet)
- RHOB (ras homolog family member B)
- RNMT (RNA guanine-7 methyltransferase)
- ALDOC (aldolase, fructose-bisphosphate C)
- XBP1 (X-box binding protein 1)
- PMAIP1 (phorbol-12-myristate-13-acetate-induced protein 1)
- PCSK6 (proprotein convertase subtilisin/kexin type 6)
- IGHM (immunoglobulin heavy constant mu)
- ARHGEF2 (Rho/Rac guanine nucleotide exchange factor 2)
- CKB (creatine kinase B)
- INSIG2 (insulin induced gene 2)
- HILPDA (hypoxia inducible lipid droplet associated)
- DDIT4 (DNA damage inducible transcript 4)
- TSPAN7 (tetraspanin 7)
- TMEM45A (transmembrane protein 45A)
- GARS1 (glycyl-tRNA synthetase 1)
- GADD45B (growth arrest and DNA damage inducible beta)
- CDKN1A (cyclin dependent kinase inhibitor 1A)
- SFN (stratifin)
- FOS (Fos proto-oncogene, AP-1 transcription factor subunit)
- S100P (S100 calcium binding protein P)
- GCH1 (GTP cyclohydrolase 1)
- PDK1 (pyruvate dehydrogenase kinase 1)
- CHIC2 (cysteine rich hydrophobic domain 2)
- PLAGL1 (PLAG1 like zinc finger 1)
- KLF10 (KLF transcription factor 10)
- CTH (cystathionine gamma-lyase)
- HAL (histidine ammonia-lyase)
- STC2 (stanniocalcin 2)
- EGR1 (early growth response 1)
- MICAL2 (microtubule associated monooxygenase, calponin and LIM domain containing 2)
- PNMA2 (PNMA family member 2)
- TNFRSF10B (TNF receptor superfamily member 10b)
- PDGFA (platelet derived growth factor subunit A)
- BNIP3L (BCL2 interacting protein 3 like)
- COXFA4L2 (cytochrome c oxidase hypoxia associated subunit FA4L2)
- 1060P11.3
- CRYAB (crystallin alpha B)
- JUP (junction plakoglobin)
- IER2 (immediate early response 2)
- KDM3A (lysine demethylase 3A)
- TFF3 (trefoil factor 3)
- BTG2 (BTG anti-proliferation factor 2)
- IDH2 (isocitrate dehydrogenase (NADP(+)) 2)
- CCL20 (C-C motif chemokine ligand 20)
- ENO2 (enolase 2)
- BNIP3 (BCL2 interacting protein 3)
- MAFB (MAF bZIP transcription factor B)
- BTG1 (BTG anti-proliferation factor 1)
- S100A7 (S100 calcium binding protein A7)
- KRT1 (keratin 1)

Decreased expression (38):
- PDZRN3 (PDZ domain containing ring finger 3)
- LGR4 (leucine rich repeat containing G protein-coupled receptor 4)
- SPON1 (spondin 1)
- WNT5A (Wnt family member 5A)
- CCNA2 (cyclin A2)
- MEIS2 (Meis homeobox 2)
- CENPA (centromere protein A)
- TFAP2B (transcription factor AP-2 beta)
- MMP7 (matrix metallopeptidase 7)
- NDP (norrin cystine knot growth factor NDP)
- ROBO1 (roundabout guidance receptor 1)
- CAMK2N1 (calcium/calmodulin dependent protein kinase II inhibitor 1)
- KIF20A (kinesin family member 20A)
- ANPEP (alanyl aminopeptidase, membrane)
- TM9SF3 (transmembrane 9 superfamily member 3)
- FZD2 (frizzled class receptor 2)
- KCNMA1 (potassium calcium-activated channel subfamily M alpha 1)
- CADPS2 (calcium dependent secretion activator 2)
- PSRC1 (proline and serine rich coiled-coil 1)
- CRYBG1 (crystallin beta-gamma domain containing 1)
- KRT7 (keratin 7)
- FCHO1 (FCH and mu domain containing endocytic adaptor 1)
- AURKA (aurora kinase A)
- COL1A2 (collagen type I alpha 2 chain)
- KIF18B (kinesin family member 18B)
- RBM47 (RNA binding motif protein 47)
- KPNA2 (karyopherin subunit alpha 2)
- ZFP36L2 (ZFP36 like 2 zinc finger CCCH-type)
- PNMA8A (PNMA family member 8A)
- CDKN1B (cyclin dependent kinase inhibitor 1B)
- GPNMB (glycoprotein nmb)
- CCNF (cyclin F)
- TOP2A (DNA topoisomerase II alpha)
- KANK1 (KN motif and ankyrin repeat domains 1)
- ENPP2 (ectonucleotide pyrophosphatase/phosphodiesterase 2)
- TIPARP (TCDD inducible poly(ADP-ribose) polymerase)
- NRP1 (neuropilin 1)
- SLC34A2 (solute carrier family 34 member 2)

Set: BRD-A47816767_-666_A375_6.0_h_10.0_um
